# Erdafitinib _KATO III

Organism: Homo sapiens
Source: Harmonizome dataset Tahoe Therapeutics Tahoe 100M Perturbation Atlas
Set type: drug perturbation
Association: gene-drug perturbation associations by differential expression of gene following drug perturbation
Measurement: gene expression by RNA-seq

Erdafitinib perturbation in KATO III cell line (Tahoe Therapeutics)

Increased expression (100):
SPTBN1, TMC5, CTNNB1, HSP90AB1, LMO7, MBNL2, HSP90AA1, FTL, RPS12, ENO1, DSPP, GDA, MYH9, SMAD3, SEPTIN9, AKAP13, ANXA1, SET, MYOF, ARHGAP42, LDHA, HNRNPA1, KRT18, EEPD1, LPP,
PGK1, EIF1, NDRG1, PDIA6, ANXA11, DST, NCEH1, TNFRSF21, CATSPERB, ANKRD12, APLP2, AHR, NFAT5, RPL35A, AKAP9, HSPA8, HIVEP2, EZR, FTH1, TFG, PTPRK, SERPINB1, SPCS2, GALNT5, RPS19,
TOP2A, SLTM, RPL23, RPL37A, STPG4, CEMIP2, NR6A1, EIF4G1, YWHAE, PRRC2C, PPP1R15A, ASPH, PABPC1, CDC42BPA, UBE2H, RPS27, TXNRD1, B2M, RPS3, USP9X, HMGA1, SFTPA2, ARHGEF12, LIMA1, TIPARP,
SPATS2L, NRIP1, EFNA5, TAX1BP1, PARP14, EIF2AK2, CLTC, BCAS3, DNAJC5, WNK1, RPL30, IGF2BP2, MICU1, ITGA6, RPS17, GAPVD1, FAM120A, PHC3, LIPH, YBX1, JMJD1C, CALR, CTSB, SRRM2, ERC1

Decreased expression (100):
- FGFR2 (fibroblast growth factor receptor 2)
- NPSR1 (neuropeptide S receptor 1)
- GMDS (GDP-mannose 4,6-dehydratase)
- TPT1 (tumor protein, translationally-controlled 1)
- GAPDH (glyceraldehyde-3-phosphate dehydrogenase)
- HSPA5 (heat shock protein family A (Hsp70) member 5)
- CEACAM6 (CEA cell adhesion molecule 6)
- PTMA (prothymosin alpha)
- CEMIP (cell migration inducing hyaluronidase 1)
- EMP1 (epithelial membrane protein 1)
- ATF7IP2 (activating transcription factor 7 interacting protein 2)
- HSD17B12 (hydroxysteroid 17-beta dehydrogenase 12)
- IARS1 (isoleucyl-tRNA synthetase 1)
- CEACAM5 (CEA cell adhesion molecule 5)
- GFPT1 (glutamine--fructose-6-phosphate transaminase 1)
- H1-0 (H1.0 linker histone)
- S100A6 (S100 calcium binding protein A6)
- SCD (stearoyl-CoA desaturase)
- DEK (DEK proto-oncogene)
- WARS1 (tryptophanyl-tRNA synthetase 1)
- RRBP1 (ribosome binding protein 1)
- KRT8 (keratin 8)
- SLC6A14 (solute carrier family 6 member 14)
- C6orf132 (chromosome 6 open reading frame 132)
- TNFRSF10B (TNF receptor superfamily member 10b)
- RPS24 (ribosomal protein S24)
- PDIA4 (protein disulfide isomerase family A member 4)
- TANC1 (tetratricopeptide repeat, ankyrin repeat and coiled-coil containing 1)
- SLC7A1 (solute carrier family 7 member 1)
- ACTG1 (actin gamma 1)
- ANXA2 (annexin A2)
- CD2AP (CD2 associated protein)
- ANKRD11 (ankyrin repeat domain 11)
- P4HB (prolyl 4-hydroxylase subunit beta)
- TRPS1 (transcriptional repressor GATA binding 1)
- EIF4G3 (eukaryotic translation initiation factor 4 gamma 3)
- PRKCA (protein kinase C alpha)
- ANKRD17 (ankyrin repeat domain 17)
- ANKRD10 (ankyrin repeat domain 10)
- MTHFD1L (methylenetetrahydrofolate dehydrogenase (NADP+ dependent) 1 like)
- DIAPH2 (diaphanous related formin 2)
- TAF15 (TATA-box binding protein associated factor 15)
- INSIG1 (insulin induced gene 1)
- RBM39 (RNA binding motif protein 39)
- AGR2 (anterior gradient 2, protein disulphide isomerase family member)
- IGF1R (insulin like growth factor 1 receptor)
- RAB1A (RAB1A, member RAS oncogene family)
- LLGL2 (LLGL scribble cell polarity complex component 2)
- SLCO1B3-SLCO1B7 (SLCO1B3-SLCO1B7 readthrough)
- DDX5 (DEAD-box helicase 5)
- MSI2 (musashi RNA binding protein 2)
- POF1B (POF1B actin binding protein)
- EGLN3 (egl-9 family hypoxia inducible factor 3)
- EPB41L1 (erythrocyte membrane protein band 4.1 like 1)
- ARHGAP6 (Rho GTPase activating protein 6)
- HLA-C (major histocompatibility complex, class I, C)
- RNF213 (ring finger protein 213)
- TMEM123 (transmembrane protein 123)
- S100A10 (S100 calcium binding protein A10)
- COTL1 (coactosin like F-actin binding protein 1)
- ACACA (acetyl-CoA carboxylase alpha)
- TFRC (transferrin receptor)
- AGAP1 (ArfGAP with GTPase domain, ankyrin repeat and PH domain 1)
- ABHD17C (abhydrolase domain containing 17C, depalmitoylase)
- DENND1A (DENN domain containing 1A)
- ARFGEF2 (ARF guanine nucleotide exchange factor 2)
- THOC2 (THO complex subunit 2)
- PRSS3 (serine protease 3)
- NUCKS1 (nuclear casein kinase and cyclin dependent kinase substrate 1)
- TM4SF1 (transmembrane 4 L six family member 1)
- NR4A1 (nuclear receptor subfamily 4 group A member 1)
- ZMYND8 (zinc finger MYND-type containing 8)
- VCL (vinculin)
- ZC3HAV1 (zinc finger CCCH-type containing, antiviral 1)
- PHF14 (PHD finger protein 14)
- TGFA (transforming growth factor alpha)
- TMPRSS4 (transmembrane serine protease 4)
- HM13 (histocompatibility minor 13)
- DLG1 (discs large MAGUK scaffold protein 1)
- POTEF (POTE ankyrin domain family member F)
- ACSS2 (acyl-CoA synthetase short chain family member 2)
- SSH2 (slingshot protein phosphatase 2)
- CBX3 (chromobox 3)
- PPIB (peptidylprolyl isomerase B)
- TNRC18 (trinucleotide repeat containing 18)
- FUS (FUS DNA/RNA binding protein)
- KRT7 (keratin 7)
- ARID5B (AT-rich interaction domain 5B)
- HLA-B (major histocompatibility complex, class I, B)
- ACSL3 (acyl-CoA synthetase long chain family member 3)
- POLR2A (RNA polymerase II subunit A)
- MTAP (methylthioadenosine phosphorylase)
- NFIB (nuclear factor I B)
- EXOC4 (exocyst complex component 4)
- FASN (fatty acid synthase)
- AUTS2 (activator of transcription and developmental regulator AUTS2)
- PLCB4 (phospholipase C beta 4)
- CNKSR3 (CNKSR family member 3)
- GLG1 (golgi glycoprotein 1)
- STAU1 (staufen double-stranded RNA binding protein 1)
